Organism: Homo sapiens
Source: Harmonizome dataset LINCS L1000 CMAP Chemical Perturbation Consensus Signatures
Set type: small molecule perturbation
Association: gene-small molecule associations by differential expression of gene following small molecule perturbation
Measurement: gene expression by L1000 assay

Increased expression (9):
MAP4K4, TPT1, ARHGAP24, SMARCA1, ANK1, TREML2, MDM2, MTCL1, RFWD3

Decreased expression (7):
- JMJD6 (jumonji domain containing 6, arginine demethylase and lysine hydroxylase)
- MXRA7 (matrix remodeling associated 7)
- MRE11 (MRE11 double strand break repair nuclease)
- GPR65 (G protein-coupled receptor 65)
- CACNG3 (calcium voltage-gated channel auxiliary subunit gamma 3)
- ICAM5 (intercellular adhesion molecule 5)
- CHEK1 (checkpoint kinase 1)

Gene list: BRD-K04261044
